Gene set: CPC019 PC3 24H-BRD-K65904652-10.0
Species: Homo sapiens
Database: Enrichr library LINCS L1000 Chem Pert
Set type: genes differentially expressed after treatment with a drug or compound
Resource: https://clue.io/

Up-regulated or higher (34):
AAGAB, ABCA6, ABI2, ALG12, ALG8, ATF1, ATP1A1, ATP6V0A1, ATP6V0C, BLOC1S1, CCDC144A, CLCNKB, CLDN7, CLN3, CPNE6, DEFB1, DOCK9, ESR1, GTPBP8, HESX1, HNRNPH3, IPO9, ITIH3, MAP2K2, MEIS3P1,
MTMR7, NBR1, NFKBIA, NOS3, PHGDH, PLS1, PPP2R5D, TMCO1, TRPM3

Down-regulated or lower (16):
- ALDOA (aldolase, fructose-bisphosphate A)
- APOC4 (apolipoprotein C4)
- ASH1L (ASH1 like histone lysine methyltransferase)
- ATOSB (atos homolog B)
- B4GALT7 (beta-1,4-galactosyltransferase 7)
- BZW1 (basic leucine zipper and W2 domains 1)
- CHRNA5 (cholinergic receptor nicotinic alpha 5 subunit)
- CNTNAP1 (contactin associated protein 1)
- CTBP2 (C-terminal binding protein 2)
- CTDP1 (CTD phosphatase 1)
- IMPDH1 (inosine monophosphate dehydrogenase 1)
- OR10J1 (olfactory receptor family 10 subfamily J member 1)
- OXA1L (OXA1L mitochondrial inner membrane insertase)
- PTPN22 (protein tyrosine phosphatase non-receptor type 22)
- SHTN1 (shootin 1)
- ZSCAN2 (zinc finger and SCAN domain containing 2)
